Set: DR-2313
Species: Homo sapiens
Database: Enrichr library LINCS L1000 Chem Pert Consensus Sigs
Set type: genes differentially expressed after treatment with a drug or compound
Resource: https://maayanlab.cloud/sigcom-lincs/#/Download

Up-regulated or higher (244):
ABCA8, ABCE1, ACSL5, ACTG2, ADAMDEC1, ADD3, ADM, AK4, AKAP12, ALDH1A3, ALG6, AMACR, AMD1, AMIGO2, ARL6IP5, ARMCX2, ASCL1, ATP8A1, AZGP1, B3GALNT1, B4GAT1, BCL2, BEX3, BST2, BUB1,
BUB3, C1S, C2CD5, CADPS2, CBR4, CCL19, CCNA2, CCNF, CD200, CD3D, CD59, CDH3, CENPX, CHI3L2, CLIC2, COG2, COMMD8, CRYAB, CTSO, CXCL12, CXCL14, DCK, DCPH1, DDX60, DENND1B,
DEPTOR, DIO1, DKK1, DLGAP5, DNAJA3, DSCC1, DUSP5, EDNRB, ELOB, ERAP2, ESR1, EXOSC2, EYA2, FABP1, FABP7, FANCL, FBXL5, FBXO11, FGF1, FHL1, FMO2, FXYD3, FYB1, GBP1, GEMIN6,
GFRA1, GGCT, GINS1, GLCE, GNG12, GPM6B, GRIA2, GRSF1, GTF2H5, GTPBP8, GZMK, HDDC2, HELLS, HERC6, HMGCS2, HMGN4, HOXA10, HPGD, HSPA14, ID4, IFI16, IFI44, IFI44L, IFI6, IFIT1,
IFIT5, IGFBP4, IGFBP5, IKBKE, IL33, IMP3, IQGAP2, ISG15, ITGA4, KANK1, KCTD12, KRT15, KRT19, KRT7, LAP3, LGMN, LIMCH1, LIPT1, LMNB1, LONP2, LSM3, LTF, LXN, LY75, LYPLA1,
MAD2L1, MAP2K6, MAPT, MARCKS, MDFIC, ME2, METTL18, MGP, MGST3, MLPH, MPPED2, MREG, MRPS16, MSL2, MX1, MYH11, MYLIP, MYLK, NAAA, NANOG, NAV3, NES, NIT2, NPR3, NPY1R,
NR1H3, NRCAM, NRIP1, NRN1, NUCKS1, OXR1, PAK1IP1, PAQR3, PARM1, PBX1, PCTP, PDLIM3, PIK3R1, PIP, PLAAT4, PLAC8, PLAT, PLEKHF2, PLOD2, PLSCR4, POLE2, POLR3G, POLR3K, POP5, POSTN,
PPA2, PRKD3, PROM1, PTPRN2, PUDP, RAB29, RAD54B, RARRES1, RBP1, RCHY1, RCN1, RFC3, RGS13, RHOBTB3, RMND1, RSAD1, RUFY3, SCGB2A2, SCUBE2, SDHAF3, SELENOT, SELL, SERP1, SERPINE2, SFRP1,
SKAP2, SLC15A2, SLC1A1, SLC26A2, SLC26A3, SLC39A6, SLC4A4, SMURF2, SNRPD1, SNRPE, SORBS2, SOX11, SPRY2, SRBD1, SRSF7, STARD13, STEAP1, SUB1, TFF3, THAP12, TLR4, TNC, TNFRSF11B, TNFSF10, TOPBP1,
TOR1A, TRIM14, TRIM37, TSEN2, TSFM, TSPAN13, TSPYL5, TXNDC9, UGT2B28, USP14, VAV3, VRK1, ZBTB20, ZBTB38, ZDHHC6, ZNF302, ZNF562, ZNF586, ZWINT

Down-regulated or lower (244):
KLK8, PABPC4, CASP10, PER2, PPP1R15A, CREB3L2, CCL20, AKR1C3, HLA-DQA1, YBX3, SNRNP200, DHCR7, TRIB3, GOLT1B, NPIPA1, ULK1, RABAC1, SC5D, MICALL1, CLDN1, ZNF395, BCAM, CPE, CSTA, PCBP2,
SLC31A2, FOXO4, KLHDC10, SCML1, TRAM1, SLC12A7, TUFT1, DHCR24, COL18A1, OSBPL2, VAT1, GADD45A, PLD3, INHBB, AKR1C1, SDC4, UPK1B, NGRN, RYBP, SHB, BHLHE40, SDC2, CTSD, WNK1, CCN2,
SLCO4A1, CD55, WDR91, TLE4, COMT, BSG, PERP, NDRG1, PSEN1, EFNA1, SIRPA, CFD, MYH9, S100A7, TNFRSF10B, ATP6AP1, COL9A2, GADD45B, MYO1D, COL5A1, CDKN1A, DYNC2H1, P3H1, PNPLA6, CALCOCO1,
VPS72, NCF4, VWF, SQLE, SPRR2B, CPD, ATF3, KLK10, SIK3, PPL, LST1, TNNT1, MARK4, COXFA4L2, ABCC1, IPO13, TPPP3, IGF2R, GPI, EPS8L2, ATF4, SERPINB3, ANGPTL2, MMP2, EIF2AK3,
NPC1, IL17RA, HDLBP, LCN2, RPS6KA2, PLVAP, REG1B, FGFR3, COL4A5, IRS2, KLK6, ADIPOR2, DLK1, TPSB2, KRT14, BRD4, MKNK1, TWIST1, PNPLA2, MUC4, ARID4B, VEGFA, HIP1R, INSR, GNAI1,
RAMP1, PICALM, SEMA3C, JAG1, KRT6B, PIEZO1, HPSE, WASHC4, PEG10, SLPI, FOSL2, SPAG9, CLDN10, CFB, COMP, KRT17, PER1, ATP11B, HK2, SIK1, TMBIM1, RGCC, RTN3, MYRF, NR4A1,
CNOT4, KDM6A, AREG, STAB1, ATP6V0D1, BAZ2A, TMEM184B, HMOX1, ABCC5, GNAS, TPP1, EML1, SPRR1B, GLUL, CYTL1, SLC1A5, JUP, NFE2L2, PI3, PLCG2, DEFB1, COL2A1, DDIT3, IFRD1, USP25,
B4GALT5, SCNN1A, TGFB1, TRIM29, SUPT6H, PCSK6, PLXNB2, CD9, S100A9, PIK3CD, SPRR1A, GAB2, EPHX1, TTR, DNAJC6, KRT6A, CLDND1, HYOU1, GPER1, RALB, TES, RRBP1, EGR1, CHAC1, SOS2,
KIF13B, TBL1X, MAN2A1, PPP1R10, AZU1, FADS2, SPRR3, KLK5, TMPRSS3, USP15, AOPEP, GRB7, ALOX5, HSPA6, HUWE1, DSC3, NMU, CPA3, RELB, SIRT3, SST, ACAT1, PCDH9, RBP4, CD70,
AHNAK2, NCF2, INHBE, KLF7, SPINK1, S100P, SLC6A3, GRK2, FOSB, TPSAB1, MUC5AC, LYPD3, UBR4, MYO9B, AKR1C2, ABHD4, SERPINB2, COL9A3, CYB5R3
